Gene set: BF-57-II91_0.1uM
Species: Homo sapiens
Database: Harmonizome dataset NIBR DRUG-seq U2OS MoA Box Gene Expression Profiles
Description: Dose=0.1uM, (E)-3-[4-(3,5-Diisopropyl-2-propoxy-phenyl)-benzo[b]thiophen-2-yl]-but-2-enoic acid, Retinoid RXRalpha Antagonists targeting RXRA (Novartis, 10137940)
Link: https://pubchem.ncbi.nlm.nih.gov/compound/10137940
Set type: drug perturbation
Association: gene-drug perturbation associations by differential expression of gene following drug perturbation
Measurement: gene expression by RNA-seq

Increased expression (1):
ERVW-1
